Organism: Homo sapiens
Source: Harmonizome dataset Tahoe Therapeutics Tahoe 100M Perturbation Atlas
Set type: drug perturbation
Association: gene-drug perturbation associations by differential expression of gene following drug perturbation
Measurement: gene expression by RNA-seq

Increased expression (100):
- EEF2 (eukaryotic translation elongation factor 2)
- LRPPRC (leucine rich pentatricopeptide repeat containing)
- HSP90AB1 (heat shock protein 90 alpha family class B member 1)
- GPHN (gephyrin)
- PRKDC (protein kinase, DNA-activated, catalytic subunit)
- PDE4D (phosphodiesterase 4D)
- ZFAND3 (zinc finger AN1-type containing 3)
- TPM3 (tropomyosin 3)
- HSPA8 (heat shock protein family A (Hsp70) member 8)
- AKAP12 (A-kinase anchoring protein 12)
- GRAMD1B (GRAM domain containing 1B)
- AGAP1 (ArfGAP with GTPase domain, ankyrin repeat and PH domain 1)
- PPP6R3 (protein phosphatase 6 regulatory subunit 3)
- SIPA1L1 (signal induced proliferation associated 1 like 1)
- MTHFD1L (methylenetetrahydrofolate dehydrogenase (NADP+ dependent) 1 like)
- RAD51B (RAD51 paralog B)
- EEF1A1 (eukaryotic translation elongation factor 1 alpha 1)
- SND1 (staphylococcal nuclease and tudor domain containing 1)
- NPM1 (nucleophosmin 1)
- ZCCHC7 (zinc finger CCHC-type containing 7)
- PABPC1 (poly(A) binding protein cytoplasmic 1)
- GBE1 (1,4-alpha-glucan branching enzyme 1)
- MACF1 (microtubule actin crosslinking factor 1)
- SFPQ (splicing factor proline and glutamine rich)
- HIVEP2 (HIVEP zinc finger 2)
- DST (dystonin)
- AFF3 (ALF transcription elongation factor 3)
- MDGA2 (MAM domain containing glycosylphosphatidylinositol anchor 2)
- HNRNPA1 (heterogeneous nuclear ribonucleoprotein A1)
- HNRNPU (heterogeneous nuclear ribonucleoprotein U)
- CAMKMT (calmodulin-lysine N-methyltransferase)
- PRKCE (protein kinase C epsilon)
- EIF4G3 (eukaryotic translation initiation factor 4 gamma 3)
- PTK2 (protein tyrosine kinase 2)
- HSPD1 (heat shock protein family D (Hsp60) member 1)
- KCNMA1 (potassium calcium-activated channel subfamily M alpha 1)
- SAMD4A (sterile alpha motif domain containing 4A)
- FKBP4 (FKBP prolyl isomerase 4)
- IPO7 (importin 7)
- WWOX (WW domain containing oxidoreductase)
- VPS13B (vacuolar protein sorting 13 homolog B)
- FAF1 (Fas associated factor 1)
- ITPR2 (inositol 1,4,5-trisphosphate receptor type 2)
- ERO1A (endoplasmic reticulum oxidoreductase 1 alpha)
- XPOT (exportin for tRNA)
- TAS2R14 (taste 2 receptor member 14)
- ERC1 (ELKS/RAB6-interacting/CAST family member 1)
- ASH1L (ASH1 like histone lysine methyltransferase)
- PCBP2 (poly(rC) binding protein 2)
- ZNF638 (zinc finger protein 638)
- NUFIP2 (nuclear FMR1 interacting protein 2)
- FMNL2 (formin like 2)
- CHCHD3 (coiled-coil-helix-coiled-coil-helix domain containing 3)
- CMSS1 (cms1 ribosomal small subunit homolog)
- IMMP2L (inner mitochondrial membrane peptidase subunit 2)
- CSDE1 (cold shock domain containing E1)
- GMDS (GDP-mannose 4,6-dehydratase)
- CCND2 (cyclin D2)
- TRIO (trio Rho guanine nucleotide exchange factor)
- SCD (stearoyl-CoA desaturase)
- HNRNPA2B1 (heterogeneous nuclear ribonucleoprotein A2/B1)
- CTTN (cortactin)
- DNAJC5 (DnaJ heat shock protein family (Hsp40) member C5)
- NHS (NHS actin remodeling regulator)
- RAB7A (RAB7A, member RAS oncogene family)
- SLC16A1 (solute carrier family 16 member 1)
- ANKRD17 (ankyrin repeat domain 17)
- MYH9 (myosin heavy chain 9)
- SRRM2 (serine/arginine repetitive matrix 2)
- NF1 (neurofibromin 1)
- WNK1 (WNK lysine deficient protein kinase 1)
- YWHAZ (tyrosine 3-monooxygenase/tryptophan 5-monooxygenase activation protein zeta)
- DIDO1 (death inducer-obliterator 1)
- ARHGEF11 (Rho guanine nucleotide exchange factor 11)
- RERE (arginine-glutamic acid dipeptide repeats)
- KDM2A (lysine demethylase 2A)
- ASAP1 (ArfGAP with SH3 domain, ankyrin repeat and PH domain 1)
- ANK2 (ankyrin 2)
- ADAR (adenosine deaminase RNA specific)
- ANKRD11 (ankyrin repeat domain 11)
- WDR43 (WD repeat domain 43)
- MGAT5 (alpha-1,6-mannosylglycoprotein 6-beta-N-acetylglucosaminyltransferase)
- ATP1B3 (ATPase Na+/K+ transporting subunit beta 3)
- SERBP1 (SERPINE1 mRNA binding protein 1)
- DENND1A (DENN domain containing 1A)
- TRIP12 (thyroid hormone receptor interactor 12)
- SYNCRIP (synaptotagmin binding cytoplasmic RNA interacting protein)
- CLTC (clathrin heavy chain)
- SNRNP200 (small nuclear ribonucleoprotein U5 subunit 200)
- GFPT1 (glutamine--fructose-6-phosphate transaminase 1)
- UBE2E2 (ubiquitin conjugating enzyme E2 E2)
- NR6A1 (nuclear receptor subfamily 6 group A member 1)
- SEMA3C (semaphorin 3C)
- CAMTA1 (calmodulin binding transcription activator 1)
- EML4 (EMAP like 4)
- ZSWIM6 (zinc finger SWIM-type containing 6)
- SMG1 (SMG1 nonsense mediated mRNA decay associated PI3K related kinase)
- PLEC (plectin)
- USP34 (ubiquitin specific peptidase 34)
- MSH6 (mutS homolog 6)

Decreased expression (100):
GAPDH YBX3 TMSB10 RPS21 RPS3 RPS29 RPL12 SMURF2 RPL26 RPS27 MYL12B RPLP1 RPLP2 MT2A RPL37A RPS27A ZBTB20 RPL35A NABP1 EGR1 ACTG1 TXNRD1 RPS15 RPS8 TPT1
RPS19 PHLDB2 FTL SLC38A2 WSB1 KLF7 RPL11 OSMR RICTOR TFPI RPL28 RPL31 RPL35 HBP1 RPL36 SMC4 RSF1 RPL13A PTPN12 PHLDA1 RPL27 RPS23 PFN1 CALD1 GATAD2B
TM4SF1 RPLP0 LIMA1 RB1CC1 MYPN RPL38 MIS18BP1 RPS6 B2M SRGAP1 CCDC91 IFI6 IGF2 RPL9 CHIC2 PPDPF RPL37 SBF2 HSPA5 CAPZA1 RPL19 KLF6 RPS10 SEPTIN7 WASF2
RPL36A WWTR1 AP1S3 RPS17 TBC1D15 POTEF BCAS3 PNRC1 RPL5 RPS2 RPS14 RPS13 RPL34 RPS12 RPS5 MYL12A RPS11 RPS25 CTTNBP2NL PTMA PCMTD1 TCEAL4 FBXL20 MAP3K14 RPL27A

Set: c-Kit-IN-1_NCI-H23
c-Kit-IN-1 perturbation in NCI-H23 cell line (Tahoe Therapeutics)
